Set: CPC009 PC3 6H-BRD-K37150847-10.0
Species: Homo sapiens
Database: Enrichr library LINCS L1000 Chem Pert
Set type: genes differentially expressed after treatment with a drug or compound
Resource: https://clue.io/

Up-regulated or higher (3):
IGHMBP2, IREB2, LAPTM4A

Down-regulated or lower (2):
IGFBP1, OXA1L
